Organism: Rattus norvegicus
Source: Enrichr library DrugMatrix
Set type: genes differentially expressed in rat or human cells and tissues after a compound
Resource: https://ntp.niehs.nih.gov/drugmatrix/

Up-regulated or higher (292):
Aadat, Acp2, Acss2, Acy1, Adnp, Afg3l2, Auh, Akap17a, Akr1a1, Aldh6a1, Amfr, Anapc11, Ankrd13c, Anpep, Ap2m1, Arl2bp, Aspg, Atg101, Atp1b1, Atp2b1, Atp5f1a, Atp5f1c, Atp6ap2, Atp6v0b, Atrnl1,
Bag3, Bckdhb, Bkgd, C7h8orf82, Calm3, Camk2n1, Cavin3, Cbx6, Ccdc47, Ccni, Cd74, Cdh1, Chchd3, Chpt1, Cib1, Cic, Cipc, Clp1, Clta, Cmtr1, Cnn3, Cnot10, Coa5, Col6a3, Commd8,
Cops4, Cops6, Csde1, Ctsh, Cx3cl1, Cxcl12, Cyp4f6, Cyp51, Dab2ip, Dao, Dhx38, Diaph1, Dlc1, Dnpep, Dync1i2, Dync1li2, Dyrk2, Eci3, Eef1b2, Eef2, Egf, Ehd1, Eif5b-ps1, Elovl1, Emc10,
Eps8, Etf1, Etfb, Ethe1, Etnk1, Ezr, Fahd2a, Fam120a, Fam20c, Fbp1, Fbxo9, Fbxw5, Fh, Fhl1, Flna, Fth1, Furin, Fyttd1, Fzd5, Galnt2, Gbe1, Gc, Gclc, Gda, Gnb1,
Gpat4, Gpr21, Gspt1, Gucy1b2, Gusb, Haao, Hao2, Hbs1l, Hdac6, Hdip1, Hmgb1, Hmgn1, Hnrnpm, Hrc, Hspa5, Hspa8, Hypk, Ibsp, Il4r, Immt, Ipmk, Irf2bpl, Itpa, Jak3, Kank1,
Kifc1, Klf9, Kmo, Lama1, Lamtor2, Larp4b, Lhpp, Lmbrd1, LOC302085, LOC494529, LOC690109, Lrp2, Lrpap1, Lrpprc, Ltap1, Lypla1, Lypla2, Man2c1, Mfn2, Mgat4b, Mgp, Mif, Mogs, Mpnd, Mpp1,
Mrps35, Msl2, Msrb1, Mtarc2, Mxd4, Ndufa3, Ndufa5, Ndufb7, Nfe2l2, Nfib, Nisch, Nit1, Nme2, Nob1, Nomo1, Nop53, Nsmaf, Nt5e, Oplah, Os9, Osgin1, Pacc1, Pah, Palm2akap2, Park7,
Pcbp1, Pck1, Pdia3, Phb2, Pitpnb, Pklr, Plbd2, Plpbp, Plpp3, Pmm2, Pmpca, Ppfia4, Ppp1r1a, Prph, Psat1, Psmb3, Psmb4, Psmd2, Psmd6, Psme2, Psme4, PTHR1, Ptpn11, Pts, Puf60,
Pxmp2, Pxmp4, Pyroxd2, Qki, Rab11fip3, Rab11fip5, Rab29, Ran, Rbbp7, Rbis, Rbpms2, RGD1563521, Rin2, Rnf10, Rnf19a, Rnpep, Rpl23, Rpl6, Rps3a, Rps6, Rps8, Rreb1, Samm50, Sap18, Selenoh,
Selenop, Septin9, Serbp1, Slc19a1, Slc25a10, Slc4a4, Slc7a12, Slc9a3, Snrnp200, Snrpb, Snx5, Sod1, Son, Sparc, Spats2, Spp1, Spsb1, Sptbn1, Srrm2, Stmn1, Stt3b, Sumo3, Swi5, Sypl1, Tagln2,
Tbc1d10a, Tgoln2, Timm8a1, Tm9sf1, Tmed9, Tmem11, Tmem134, Tmem150a, Tmem183a, Tmem252, Tnfaip1, Tnfsf12, Tnpo3, Tns1, Tpm2, Trak1, Trappc1, Trappc13, Tsc22d4, Tsen34, Tubb4b, Uap1l1, Uba2, Ubl3, Umod,
Uqcrc2, Uqcrh, Use1, Usp2, Usp20, Vdr, Wbp1l, Wbp2, Wdfy1, Wdr1, Wdr13, Xpo7, Ybx1, Ybx3, Zbtb7a, Zc3h15-ps3, Zdhhc16

Down-regulated or lower (308):
Abhd14b, Acaa2, Acadm, Acsm2, Adi1, Adss2, Agxt2, Akr1b1, Akt1, Anp32a, Anxa1, Anxa5, Apoe, Apoo, Araf, Arhgdib, Atad1, Atf3, Atp5mc1, Atp5mc2, Atp5mc3, Atp5pb, Atp5po, Atp6v1c1, Atp6v1f,
Banf1, Bsg, Btg2, C5h1orf210, Ca2, Calb1, Calm2, Calml4, Canx, Capg, Cbr4, Cbs, Ccng1, Cd48, Cd63, Cept1, Ces1c, Chst10, Cisd1, Clcn1, Cltrn, Cmpk1, Cnpy3, Col4a5, Comt,
Cotl1, Cox14, Cox7a2l, Cox7b, Cpsf3, Crtap, Cryab, Crym, Cryz, Cs, Ctbp1, Cth, Ctsc, Cxcl10, Cxcl16, Cyb5a, Cyb5b, Cyp2e1, Dcn, Ddc, Defb1, Dennd5a, Dhrs1, Dhtkd1, Dio1,
Dpp7, Dram2, Dsp, Dstn, Dusp3, Dusp7, Echdc2, Eif4g2, Emcn, Enpep, Epcam, Ephx1, Ephx2, Eps8l2, Exosc4, Fads1, Fat1, Fbln5, Fbxl5, Fmo1, Fn3k, Folr1, Fos, Fuom, G0s2,
G6pc1, Gadd45a, Gal, Galnt11, Gatm, Gchfr, Gclm, Gdi2, Ghdc, Glod5, Glul, Glyatl2, Gnpnat1, Golga7, Grn, Grpel1, Gsta2, Gstm1, Gsta3, Gstp1, Gstt3, Guk1, H1f0, Hadh, Hcfc1r1, Hddc3,
Hmga2, Hoga1, Hrg, Hsbp1, Hspe1, Iah1, Id3, Idh3g, Igfbp3, Igfbp5, Inhbe, Inmt, Isyna1, Jun, Kcna2, Kcnt1, Kdm5b, Khk, Kiaa1191, Pnp, Kmt2b, Krt7, Lamp1, Lamtor1, Ldha,
LOC103690178, Maf1, Mal2, Mat2b, Mcee, Micos10, Minpp1, Mpc1, Mpst, Mrpl15, Mrpl17, Mrps24, Mrps33, Mtch2, Ndfip1, Ndrg1, Ndufb10, Ndufb11, Ndufb8, Nedd4, Nek7, Nipsnap1, Nit2, Nlgn2, Nnt,
Npc2, Npm1, Nr0b2, Nrep, Nupr1, Odc1, Ostf1, Oxa1l, P4hb, Pabir1, Papss1, Pbld1, Pccb, Pdcd6ip, Pdzk1ip1, Pecr, Pfdn1, Pgk1, Pgrmc1, Plat, Plekha1, Plekhb2, Pnrc1, Pnrc2, Pole4,
Popdc2, Ppif, Ppp1ca, Ppp1cc, Ppp2r1b, Prdx1, Prdx2, Prkra, Prodh2, Prss8, Psma1, Psma6, Psmb7, Psmd9, Psme1, Psph, Pttg1ip, Rack1, Rarres2, RGD1561181, RGD1564906, Rhoa, Rida, Rnf5, Rpl10,
Rpl12, Rpl32, Rpl39, Rps10, Rps11, Rps15, Rps17, Rps19, Rps20, Rpsa, Rraga, S100a1, S100a4, Sar1b, Sc5d, Scamp1, Scoc, Sdhd, Sec11a, Selenbp1, Selenof, Sephs1, Septin4, Sert1, Slc22a2,
Slc25a3, Slc25a52, Slc27a2, Slc37a4, Slc3a1, Slc48a1, Slc7a7, Slc7a9, Smad5, Smim14, Snx3, Spp2, Src, Srsf11, Tacr1, Taldo1, Tbca, Tff3, Tgif1, Thap4, Timm17a, Timm23, Tjp1, Tle2, Tmbim6,
Tmed2, Tmed7, Tmem14c, Tmem256, Tmem38a, Tmem50a, Tomm22, Tpm4, Tpp1, Tprg1l, Tpt1, Trappc6a, Tsc22d1, Tspan12, Ttc1, Txn1, Txndc15, Txnip, Ugp2, Upb1, Urod, Vdac2, Vdac3, Vkorc1, Vps25,
Vps29, Vps51, Wwc2, Ypel3, Zfp36, Zfp36l1, Zfx

Set: Amikacin-82 mg/kg in Saline-Rat-Kidney-3d
